BRD-A45498368_WYE-125132_SKBR3_24_h_3.33_um
Homo sapiens, Harmonizome dataset LINCS L1000 CMAP Signatures of Differentially Expressed Genes for Small Molecules

Set type: small molecule perturbation
Association: gene-small molecule associations by differential expression of gene following small molecule perturbation
Measurement: gene expression by L1000 assay

Increased expression (114):
1060P11.3, ABCC5, ABCG1, ADAM28, AGR2, BCL2L1, BNIP3L, CAST, CBLB, CBR3, CCNG1, CCNG2, CD55, CDK7, CIRBP, CLDN4, CPD, CST1, CTSL, CYTH1, DLK1, DNAJC12, DSG2, DUSP14, DUSP4,
DUSP5, EEF1A2, EIF3D, EIF3L, EIF4B, EIF5A, ELF3, EXOC1, FOXO3, FXR1, FXYD3, FZD5, GALNT7, GCC2, GDF15, GLRX, GPRC5A, GRB7, H2AC6, HBP1, HEBP1, HES1, IGBP1, IL18, IMPDH2,
IRS1, IRS2, ITGAV, ITGB5, KLHDC2, KRT18, LETMD1, LGALS3BP, LRRFIP1, LXN, MAFF, MAN2A1, MBNL2, MLPH, MXI1, N4BP2L2, NBR1, NCK2, NEAT1, NEDD4L, NEDD9, NOP53, NOTCH2NLA, NRIP1, OBSL1,
PDLIM5, PNRC1, POLR1D, PRSS8, PTEN, PTPN12, RAB11FIP1, RAB13, RAP1GAP, REEP5, RGS10, RIOK3, RTN2, S100P, SAT1, SCGB2A1, SECISBP2L, SERPINE1, SLC67A1, SMAD3, SNAP25, SNHG32, SP100, STXBP2, SVIL,
SWAP70, SYT1, SYT17, TBC1D9, TIMP2, TNNT1, TNS3, TOM1L1, TSPAN4, TUG1, USP34, ZKSCAN1, ZNF217, ZNF277

Decreased expression (155):
POSTN, NME1, CDK1, ADH1B, CTPS1, JPT1, SRSF3, INSIG1, LSM5, SRSF7, TYMS, CCL2, MFAP4, ATP5MC1, DCXR, EFS, FOXM1, CENPN, S100A2, HBB, PARP2, AQP1, RIMS3, FHL1, SHCBP1,
PTGDS, KRT5, TRIP13, HLA-DQA1, DTL, HOXC6, FEN1, TMX2, H2AX, SFTPB, COL1A2, ITGAE, CYCS, PCCB, CDC20, PPP1R3C, TCL1A, MED21, CDCA3, PGAM1, TUBG1, PA2G4, NDUFB6, TMEM45A, PRC1,
ICMT, RFC2, C1QBP, SPC25, CKS1B, CHI3L1, FABP5, KPNA2, TMPO, LTF, SDC1, KRT14, TPSAB1, FRZB, CCL19, ACKR1, DHCR24, ALDH2, LMNB2, HACD3, GSTM3, RDH11, HSPH1, CKS2, LMO4,
SKP2, PPIC, SCD, KRT10, LYZ, STMN1, MYBL1, BIRC5, JCHAIN, MOCS2, FCER1A, ID1, HSPA1A, CCNA2, PBK, DCK, RACGAP1, UBE2S, LRRC59, KRT6A, IGL, TP63, CDC25A, HOXC10, CDKN3,
IMPA2, CDC42, CDKN2C, MELK, KIF20A, CSTA, ITM2A, COTL1, EBP, CCR2, GINS2, PGC, MAOA, MCM4, H4C3, MYBL2, CIT, PRKCB, POP5, ITGA4, KRT17, AURKA, HLA-DQB1, FGL2, HMGCS1,
LMNB1, C4BPA, TMEM47, MYCBP, LTB, LAGE3, KRT6B, CCNF, AK1, FGFR3, PHGDH, COL3A1, RCAN2, CENPA, TUBB4B, SPRR1B, ANP32E, SUB1, MLEC, IGHM, SNRNP25, RRM2, ZWINT, TPSB2, RFC3,
SRM, TACC3, SFN, PODXL, BBOX1
